Organism: Homo sapiens
Source: Harmonizome dataset LINCS L1000 CMAP Chemical Perturbation Consensus Signatures
Set type: small molecule perturbation
Association: gene-small molecule associations by differential expression of gene following small molecule perturbation
Measurement: gene expression by L1000 assay

Increased expression (9):
CASP10 ICAM3 TRIM10 UBQLN2 TSPAN4 WNT5A TMX2 DNAJC1 ZMYM2

Decreased expression (11):
EPHB2 WASF3 CKMT2 NR3C1 RBM34 XPNPEP1 REPIN1 CACNG1 SNRNP27 SGK2 ASAP2

Gene set: khellin
